# Norepinephrine (hydrochloride)_NCI-H596

Organism: Homo sapiens
Source: Harmonizome dataset Tahoe Therapeutics Tahoe 100M Perturbation Atlas
Set type: drug perturbation
Association: gene-drug perturbation associations by differential expression of gene following drug perturbation
Measurement: gene expression by RNA-seq

Norepinephrine (hydrochloride) perturbation in NCI-H596 cell line (Tahoe Therapeutics)

Increased expression (62):
ASPH, NAV2, SERPINE1, MYO10, HSP90B1, RPL23, COL6A3, AHNAK, RPS8, AKAP12, PLOD2, FNDC3B, NF1, ZFAND3, EIF4G2, ANKRD17, PLCB1, NAMPT, KMT2C, TRIO, BIRC6, OGA, PDE4D, SLC38A2, RPS6,
CANX, PTMA, LRBA, ATRX, CNOT2, TMSB10, FAM13A, PITPNC1, PKM, CDH13, HNRNPA2B1, PMEPA1, RPS12, DYNC1H1, SIPA1L3, PGK1, HSPA5, PTPN14, LDHA, SPAG9, SMYD3, PTGS2, ELL2, CTNND1, MKLN1,
MAP1B, GBE1, CSNK1A1, RPS19, IGFBP3, TAX1BP1, NDRG1, AGAP1, JMJD1C, HMGA2, HNRNPC, NIBAN2

Decreased expression (69):
GAPDH TPT1 IGF2 CD55 FN1 ERO1A EXT1 PARD3 NPAS2 PSD3 HSP90AB1 GPC6 SBF2 IGFBP5 MYO1E GOLGA4 ATP2B1 VCL HERC4 SLC38A1 EFNA5 UBE2D3 NRG3 ITGB1 PPFIBP1
ANXA2 UBE2H MACF1 PABPC1 CXCL8 STC1 LMO7 VIM MCL1 EIF1 EEF2 EGFR CACNA2D1 CADPS2 HDLBP NLGN1 COL5A1 PTPRD ALCAM FGFR2 PRRC2C FTL EZR RPS25 SERPINE2
PALM2AKAP2 MAML3 ZNF292 NALF1 TXNRD1 TFPI2 MMAB IMMP2L PDE10A PDLIM5 KMT2E FAT1 SEMA3A DSCAM MT2A B2M MON2 HSP90AA1 MYOF
